Gene list: lysine GSE62673 mcf7:168
Species: Homo sapiens
Database: Enrichr library MCF7 Perturbations from GEO
Study: GSE62673
Set type: genes differentially expressed in MCF7 cells after a perturbation
Resource: http://www.ncbi.nlm.nih.gov/geo/

Up-regulated or higher (285):
KIF23, XK, HPGD, PDLIM2, EFNA1, KCMF1, RPS6KA2, PCGF1, AGA, CABYR, CLDN7, HGS, SNHG32, HNRNPH3, P2RX5, CCDC170, PPCDC, UPF3B, TRIB3, NUDT6, S100P, AOPEP, PRKAB2, TMEM267, LMO4,
CDC42EP1, NOTCH2NLA, XYLT1, MYBL1, MAZ, LAMP3, IFRD1, DNAJB9, SLC16A6, TMEM268, YARS1, SMG1, TUBB2B, FLRT3, CLGN, DDIT4, STAG3L4, AEN, E2F8, OAS1, CDKN3, EIF2S1, IL6ST, OR7E14P, NR1D2,
GREB1, PCP4, GPR37L1, EFNB2, NIP7, CHD4, NIBAN1, DHRS3, GTPBP2, RASGRP1, SNX24, PCK2, IER5, PPP1R15A, SSNA1, ZNHIT6, ATF3, SLC7A11, SIX1, MED13L, TAB2, RASSF1, MGLL, ZNF586, LINC00623,
KAT2B, AIRIM, MAP1LC3B, PCLO, PHLDA1, XPOT, H4C15, VLDLR, KLK6, STEAP1, COQ2, H2AC6, CBX4, TAP1, HMOX1, MTUS1, ZNF444, PROSER1, DCLK1, MFHAS1, RELB, GGNBP2, MARK3, POMZP3, VSIG10,
ABCG1, ANKRD11, TGFA, SRD5A1, RSBN1, TRIM36, RNF146, CCT6B, PHLDA3, CDK7, RIOX2, THAP9-AS1, CLIC4, PPM1E, SNHG17, ZNF787, UBD, SULF1, ATG101, MTHFD2, TBC1D3H, CKMT1A, XRCC3, GATAD1, SP3,
ICAM1, KRT83, MEX3C, FBXW4, MTO1, SLC7A5, FAS, PARP6, MARS1, GARS1, BCOR, R3HDM2, JUN, AHR, H2BC11, ISG15, SMAD2, N4BP3, RNF19B, ZP3, H1-2, WAC, ZNF606, IGFBP4, IRF7,
USP25, PPAT, ARHGAP5, PSPH, MID1IP1, RHOD, TAF1A, SSBP2, ZC3H7A, GSE1, ASNS, WDR33, CIDEC, TARS1, KLF5, CCL20, CDC25B, PSMB9, SIAH2, GADD45A, H2AC25, S100A14, HOXA5, TANC2, TNF,
KLF10, GPN2, IFIT1, ELF3, VEZF1, NR3C1, SINHCAF, SLC3A2, ZNF768, GFOD1, HERPUD1, GOT1, LOC100506935, ZNF184, KCTD15, CCDC6, MAP3K14, ADGRG1, SGPP1, SLC22A4, ADM, ARFGEF1, CRIP1, H1-0, PCDH8,
HLF, CYP1A1, ASS1, SOX9, PRELID3A, SAT1, CEBPB, INHBE, SYNGR3, CEBPG, ANXA3, SSBP3, NFKBIA, AARS1, POLR3C, USP18, STC2, MATN3, MIR22HG, OPTN, SRPRB, VEGFA, DDIT3, PITX1, PHGDH,
TXNIP, ODC1, DDX60, TIMP3, SLC35F2, STRN4, CERK, UFM1, SF3B4, ABCA1, TIMM9, BHLHE41, SHMT2, SF3A2, RNF170, PRICKLE3, FAM13B, PLSCR1, WIPF1, NAV2, ANKHD1, DNAAF2, CBFA2T3, H1-3, CYP27B1,
RND3, UPP1, ANKRD13C-DT, BIRC3, PER2, CHAC1, B3GALNT1, TNFAIP3, CCNB1IP1, CLK1, TET3, TNFRSF12A, IRF1, FLJ42627, TSC22D3, IRF9, GDPD3, OAS3, JUNB, PER3, KCNMB3, RAB32, CLK4, H2BC4, ATP2B1,
SMG5, CRTC3, CBS, RNF208, SMN2, ZFAND1, TXNL4B, CD8A, GFRA1, RBM4

Down-regulated or lower (315):
FANCL, ELP1, DPM3, HSPA8, MCM5, IFT70A, NAT1, C1orf115, CSRP2, LHX2, ADD3, DSN1, MYBL2, PTOV1, SPAG4, PREP, ANKEF1, LIG1, DHFR, GTF2F1, RNASEH2A, RPL36AL, C1GALT1C1, TMSB15A, BEX4,
TM7SF2, VIPAS39, CRIPT, CYB561D2, ORC1, CDC37, RIC8B, DPYSL2, ELOVL6, SLC46A3, IER3, EMP2, DCLRE1B, KCNJ8, HSD17B11, PCLAF, AURKAIP1, CTSV, COX16, TNFRSF11B, GALNT12, SNUPN, NSA2, MTX1, QPRT,
ACTG2, AP1S1, PNKP, DPP3, TNNT1, AP4M1, NXN, KAT5, HSPA1B, ERCC6L, PCYOX1L, TBC1D17, HSPA2, PLCG2, LXN, MEN1, SLC61A1, HSPA1A, SEC24C, CDC45, NUP62, MTMR4, TUBG1, GYS1, CCNB2,
NADSYN1, RAB8B, PANX1, CORO1C, CD302, UGT1A10, INSIG1, SRSF5, SGK1, B3GNT1, LIPA, ATP6V1E1, SEMA4D, STXBP1, FECH, GFUS, LSM2, BDH1, NES, CAP1, SMARCAL1, PIH1D1, MCM3, ASMTL, MTHFD1,
CENPU, UNG, FZD2, MCM6, BNIP3, CACYBP, TSEN34, TUBB6, ALDOC, RAD54L, MAGOHB, GID4, MNAT1, ARMCX2, GMPS, SRSF4, PTPMT1, SPOUT1, OLFML2A, TK1, NDRG1, CALR, ZMYM3, PRPF31, FAM21D,
EIF5, ACLY, SRR, FHOD1, DDX23, SAP130, SARS2, ENO2, SRSF3, HPF1, CRYZ, FIG4, MKLN1, UBA1, RRM1, ASCL1, MAIP1, OAT, NTAQ1, MNS1, CAMTA1, CCDC22, FAH, SORD, TFPT,
PPL, PDCL3P4, TUBB4B, VRK1, SUOX, ERCC3, ST13, MARCHF8, AOX1, DGAT1, FKBP1B, ACAD8, NAGPA, MSH2, ANXA5, FEN1, QARS, BLM, SPCS3, LDHB, FDPS, NASP, AUH, MSMO1, AMDHD2,
RIBC2, RABAC1, DHCR24, MRPS7, DHX9, POLR1E, CCHCR1, EHD3, PDK3, GALNT11, COCH, STIP1, TRAIP, PCTP, RLN2, ALDH6A1, PPP1R3C, GMNN, PDIA4, PLOD1, NAP1L1, ZGPAT, GPI, HAUS5, ECHDC3,
POP4, SQLE, CAMK1, CHEK2, GLA, CBR1, PDCL, PDZRN3, ZNF557, CLPB, LRP8, GNE, TRIP13, LANCL2, NR1H2, POLD1, MBD5, BRINP3, HIBCH, KCNS3, NR1H3, MED28, EFHC1, BLMH, ACAT2,
KIFAP3, CSPG5, UGT2B17, FADS1, RRP7A, PDHA1, REXO2, NRGN, CFDP1, TMEM121, HADH, CUEDC2, EIF4A3, DNAJA1, PSMC3, PCCB, GPKOW, NQO2, SALL2, TPST2, CENPQ, MCM2, MYH10, MAP4K2, CTH,
UGT1A4, DTL, SKP2, TDRD7, GINS2, SCD, MRPL16, MICALL2, XPA, OPN3, LPCAT1, MSRB1, CREB3, CXCR4, POLA2, KBTBD4, CENPI, TBCCD1, DDX41, CARHSP1, DHCR7, DHRS1, MFAP2, RFX5, SEPTIN8,
COMMD9, MAGED2, VCP, CYTH2, PFKM, FANCI, FAM114A1, IGFLR1, BCAP31, IDI1, BCKDHA, MAGED4B, PIR, SNRNP25, MSMB, FA2H, ARPC4, MRPL39, CCNE1, MCM4, C12orf43, GPALPP1, SPC25, KDELR3, WASHC2C,
TAF11, SACS, ECI2, DYNC2LI1, TMEM45A, TUBB, FAM117A, ATG2A, BBOF1, MCM10, TNFSF9, MUM1, MAGEH1, PRPS2, UGT2B15
